# A549 MLN8054 100NM 24H

Organism: Homo sapiens
Source: Enrichr library Sciplex Drug Perturbation Signatures 2025
Set type: genes differentially expressed after treatment with a drug or compound
Resource: https://jaspar.elixir.no/

Up-regulated or higher (500):
ABCC2, ABCC4, ABCG2, ABHD3, ABI1, ABTB2, ABTB3, ACAP2, ACOT9, ACTN1, ACTN4, ACVR1, ACYP2, ADAM9, ADGRG6, AFF4, AGMO, AGTPBP1, AGTRAP, AHNAK, AHNAK2, AKAP12, AKAP13, AKR1C1, AKR1C2,
AKR1C3, ALDH1A1, ALDH3A1, ALDH3B1, ALG13, ALPK1, ANKRD11, ANKRD40, ANO10, ANP32A, ANXA2, AP1S3, APBA2, ARL2BP, ARMH1, ARPC2, ASCC3, ASTN2, ASXL2, ATG13, ATP2A2, ATP5F1E, ATP6V0D1, ATP6V0E1, ATP6V1H,
ATXN1, AURKAIP1, BABAM2, BAIAP2L1, BAX, BAZ1A, BCAS3, BCKDHB, BHLHE40, BLTP1, BLVRB, BMPR2, BRK1, BTBD3, BTN3A3, CABLES1, CADM1, CAPN2, CAPNS1, CAPRIN1, CAVIN1, CCDC7, CCDC91, CCND3, CCT7,
CD151, CD320, CD63, CD70, CDC42EP3, CDC73, CDPF1, CDR2, CEACAM6, CEMIP, CEP85L, CLCN7, CLTA, CLU, CLYBL, CMBL, CMIP, CNST, COPE, COX8A, CPEB2, CPEB4, CTCF, CTSD, CUEDC1,
CUL5, CUX1, CYB5B, CYB5D2, CYCS, CYFIP2, CYP20A1, CYP24A1, CYP4F11, CYREN, DCTN5, DDB2, DDOST, DEGS1, DENND5B, DKK1, DMXL1, DNASE2, DNM1, DNM3, DOCK4, DOCK5, DRAM1, DST, DTX2,
DYNLRB1, EEA1, EFNA5, EGFR, EIF1, EIF2AK4, ELF3, ENO1, ENOX2, EPB41L1, EPDR1, ERBIN, ERC2, ERCC8, ERN1, ERP44, EXOC5, FAM117B, FAM135A, FAM13B, FAT1, FBXO22, FBXW11, FDFT1, FGD6,
FGFR1, FKBP15, FLNA, FLNB, FTH1, FTL, G3BP2, GALM, GCLC, GCLM, GCNT2, GCNT3, GDF15, GGCX, GLIS3, GNAI1, GOLGA3, GPC1, GPR39, GPRC5A, GPX2, GRIN2B, GRK5, GSTP1, GTF2H3,
GULP1, HEXA, HMBOX1, HMGCL, HMGCS1, HMOX1, HOXB3, HRAS, HSD17B14, HSP90AB1, HSPA4L, HSPA5, IARS2, ID3, IGF1R, IGF2R, IGFBP4, IKBIP, IL18, IMMP2L, INAVA, INTS1, IQGAP2, IRAK2, IRF2BP2,
ITFG1, ITGA3, ITGB5, ITPA, ITPR2, JARID2, JAZF1, KDM2A, KDM3B, KDM4B, KDM4C, KPNA6, KRT8, KRT81, KTN1, KYNU, LAMB1, LAMC1, LARGE1, LDAH, LMAN1, LRMDA, LRP10, LUZP1, MAGI3,
MAML2, MAML3, MAP3K2, MAP7, MAP7D3, MARCHF2, MAST4, MATN2, MBD4, MBD5, MBNL1, MDH1, MDM2, MEGF9, METAP2, MGST1, MICU1, MKLN1, MKNK2, MON2, MPG, MRPL13, MTHFD1L, MTIF2, MTMR3,
MYH9, MYL6, MYO1E, MYOF, NADSYN1, NCOA2, NDUFA10, NDUFAF5, NDUFAF6, NFAT5, NFATC3, NFIA, NPEPPS, NRCAM, NRG1, NT5C2, NTN4, NUAK2, OSBPL1A, OSBPL9, OSMR, P3H2, PACSIN2, PAPPA, PARD6B,
PARN, PBRM1, PBX1, PCBD1, PCCA, PCLO, PCNX2, PDE7B, PDGFD, PDXK, PDZD8, PFKFB3, PFKP, PFN1, PGM2L1, PGPEP1, PGRMC2, PHAX, PHF12, PHLDA3, PHYKPL, PIP5K1A, PKM, PLA2G4A, PLAAT3,
PLD5, PLOD2, PNKD, POLH, PPM1B, PPM1H, PPP1R12A, PPP4R3A, PRAG1, PRDX4, PRKAR2A, PROC, PROCR, PRPF40A, PRRC2B, PRSS23, PSMA2, PSMA5, PSMB7, PSMD11, PTBP3, PTEN, PTP4A1, PTPN13, PTPRJ,
PTPRM, PTPRS, PYGL, QNG1, R3HDM2, RAB10, RAB3B, RAB40B, RABEP2, RALGPS1, RASSF3, RB1CC1, RBM47, RBMS2, RDX, REEP5, RERE, RESF1, RFX3, RFX7, RGS20, RHBDF2, RHOQ, RNASEK, RNFT2,
ROCK2, RPH3AL, RPL10A, RPL12, RPL13A, RPL18A, RPL26, RPL29, RPL30, RPL37, RPL37A, RPL38, RPL4, RPL5, RPL7, RPL8, RPLP0, RPLP1, RPS12, RPS16, RPS17, RPS18, RPS19, RPS27A, RPS4X,
RPS6, RPS7, RSF1, RTN4RL2, RUSC2, S100A4, S100A6, S100Z, SARS2, SCD, SCO1, SDC1, SEMA3A, SEMA3C, SERINC3, SERPINE1, SETX, SFTPA2, SIL1, SIPA1L3, SKP1, SLC2A6, SLC35D4, SLC35E3, SLC35F3,
SLC45A4, SLC6A6, SLC7A11, SLC7A5, SLC7A7, SLFN5, SLTM, SLU7, SMAD3, SMARCAD1, SMC6, SMIM14, SOX4, SPACA6, SPDYA, SPINT2, SPPL3, SPTBN1, SQSTM1, SRFBP1, SRGAP1, SSH1, ST3GAL1, STAT3, STAU2,
STOM, STX8, SUPT20H, SYT1, TAX1BP1, TBC1D5, TFAP4, TGFB2, TGFBI, TGFBR2, TGFBRAP1, THSD4, TIGAR, TJP1, TLR1, TM4SF1, TM7SF3, TMEM135, TNFAIP1, TNFAIP8, TNFRSF10A, TNFRSF10B, TNFRSF10D, TNFSF15, TNS3,
TOB1, TOM1L2, TP53I3, TPCN1, TPD52L1, TPI1, TPM1, TRAF3, TRAM1, TRIM44, TRIML2, TRPM7, TSKU, TTC1, TTC27, TUSC3, TUT4, TXNRD1, TYW1, UBA1, UBASH3B, UBC, UBE2H, UBE4B, UBL4A,
UBP1, UBR5, UBTD1, UCHL1, UQCRC2, USP7, UTY, VCP, VOPP1, VPS13C, VPS72, VPS8, WNT7B, WWC1, XPR1, YBX3, ZBTB38, ZDHHC5, ZER1, ZNF140, ZNF532, ZNF609, ZNHIT6, ZSCAN12, ZSCAN5A

Down-regulated or lower (500):
CASK, PLXNA2, VKORC1L1, ZBTB20, NUP155, CCDC12, CMTM4, SIK2, RNASEH1, CNTLN, DIAPH3, ANKFY1, CSE1L, L2HGDH, PTPRK, SLC39A11, SLC41A2, KHDC4, PPP6R3, CENPF, CALU, LARP4B, NOL10, DPY19L1, PAWR,
MCM4, OSGIN2, TTC3, PAQR5, ZNF652, ZNF398, ZSWIM7, PANK2, ARHGAP12, ELF2, CACNA1D, CKAP5, CLASP1, PPP1R13B, TUBD1, CHPT1, HNRNPF, PLEKHA6, TFRC, LMNA, PDE8A, SFXN5, SGCE, PRKCE, P4HB,
MEGF8, ECI1, SERPINA2, PARD3, GMDS, NFKB1, RBL1, RBM23, UIMC1, ALDH2, DDX46, POLA1, THRB, CLIP2, STIL, EIF3A, CPLX2, TTC28, CAMKMT, HPRT1, NCAPG2, DLG1, PHF20, FRYL, CDCA2,
STT3B, BIRC6, XPO1, DCBLD2, FTO, CPT1A, PHACTR4, TPX2, TULP3, LIN9, FA2H, HACD2, PRKCSH, PARD3B, TUBA1B, HSP90B1, MYO5C, WSB1, SCMH1, VCL, CNTN1, WDR43, KIF21A, KIF11, PRIM2,
RAD9A, HIP1, CHCHD2, RAD23B, AOPEP, SCAF11, GPC6, MORF4L2, HDLBP, COX5B, CMSS1, TBL1X, LRRFIP2, PRR14L, SETD5, DCAF6, TPM4, RHOBTB1, SMAD2, C5, MPHOSPH9, ADGRA3, ABCC3, COP1, IPO9,
HIF1A, COL4A4, TUBB, MACROD2, PLAUR, KIF14, CD2AP, RARRES1, PTGR1, MCM8, CLDN2, PON2, AATF, NBAS, LGALS3BP, ZCCHC7, RIN2, ECT2, FANCC, SREBF2, WDR20, KIF18B, GNPDA1, PPM1G, TP53,
SUPT6H, H2AZ2, GGNBP2, AKT3, GTSE1, CNKSR3, HSPB1, SIRT1, AHI1, CCDC138, PPP4R1, WDHD1, KMT2C, PTGES3, TCF20, SUMF1, IQGAP1, GABRB3, PAN3, TRIM24, FAM107B, PMEPA1, AGR2, CP, PITPNA,
PTPN12, GDNF, LGR4, CDC27, NR4A2, ERC1, ZNF331, GRAMD1A, LRIF1, ASPM, WDR62, ZNF638, RREB1, UGGT1, ARHGAP26, IREB2, GOLPH3, MYO19, APPBP2, ARHGEF28, PSME4, LAMA5, STK32B, FBXL17, PDE3A,
ZNF346, LPGAT1, TAF15, KIF4A, TMPO, NR4A1, STK24, AGAP1, CUL3, VPS51, WWOX, SND1, DCTN4, YWHAZ, DNAJC1, TBC1D8, ATAD5, CNOT10, SLC38A9, BRCA1, ACACA, ARFGEF1, HACD3, FKBP3, QSER1,
RNASE12, ARMH3, AK3, PDIA3, KPNB1, RAB11FIP3, ATP1B1, NSD2, URI1, RHOA, RRBP1, CAPZB, MAP4, CCDC88A, VIM, MAP3K20, RAD51B, ZFAND6, TRA2A, RANBP17, ZCCHC8, ATP1B3, GANAB, FANCA, MYO9B,
SUPT16H, TCERG1, YWHAE, HSP90AA1, MIS18BP1, TCF12, MISP, LSM14A, SPATS2, PER2, HIBCH, DNAJC2, EHBP1, PCDHB16, ZNF407, VPS29, TMCC1, WDR44, ENSA, PRKDC, GNAQ, CSTPP1, SPTLC2, MYADM, NUP107,
LPP, BCLAF1, FLOT2, RBFOX3, ACLY, LMNB1, HIBADH, GPCPD1, POLE2, UGGT2, FDPS, RNF213, MED13L, EEF1D, ROCK1, ST6GAL2, LIMCH1, HM13, MSH3, EMP2, ATF7IP, PTCD3, HJURP, NBEAL1, DCUN1D4,
PLEKHH2, SMYD3, MIDN, MUC5B, SMG1, HOMER2, TNRC6B, RBM39, UBE2K, POC1B, KIAA1958, RBFOX2, MALT1, SMARCA1, POLR1A, UBE2N, GINS1, BMPR1A, NUMB, PLCB4, CERS6, ASH1L, ATP11A, JMJD1C, KIF18A,
CDK19, PHF21A, NMT1, NEO1, LUC7L3, CENPP, TRIM37, CBX5, PIK3C2A, ARHGAP11B, FAF2, EDN1, FARS2, IRS2, ACSL3, AGFG1, ABCC1, KNTC1, GPATCH8, BAZ1B, UBE2R2, FOSL1, GPATCH2L, NUCKS1, SLC20A2,
EARS2, PIAS1, CEP295, POLE, ANLN, CNNM1, TOP2A, ANKRD17, PRR11, DIDO1, MTCL2, SEC23IP, ALDH3A2, PATJ, CCDC57, HSPA9, SUCLG2, FGA, ADCY9, MAP1B, MICAL3, SLC23A1, ZFAND3, CBFA2T2, CAPZA1,
ARHGAP35, RNF24, FLOT1, AIG1, PHGDH, DLGAP5, FNDC3B, PNPT1, IARS1, ZDHHC17, EPHX1, NSD3, GOLGA4, SPIDR, SMC4, DSCAM, NHS, RABEP1, TACC1, THSD7A, STRN, GALNT15, VPS13A, DNAAF9, EML4,
SMIM44, PTPRA, IGSF1, SCAF8, CLMN, NRP1, PUM3, PHACTR2, RASAL2, TMEM87A, TADA2A, UNK, PRC1, CDK12, NETO2, LIMS1, CD44, CDS2, OLA1, KLF5, SRSF10, PTK2, METTL16, CTTN, SMURF1,
ECE1, SEC61A1, EVA1C, RAPH1, MUC5AC, ARHGAP5, ZNRF3, DIS3L, FANCL, BRIP1, PRKCA, METTL15, RPS6KA3, SLC25A2, PDE10A, PLCB1, GBE1, ELP4, ADNP, CDC42SE2, CEP112, TM4SF4, PHKA2, PHC3, EIF4G1,
MELK, ARF4, MKI67, PHF14, WIPF1, DHDDS, NT5C3A, ADCY8, POLR2A, EFTUD2, POLK, UBAP2, SCN9A, USP32, PUM2, SHANK2, OSBPL10, GEN1, RFWD3, PBX3, PPRC1, PICALM, GLG1, IPO7, ADAMTS10,
SIK3, ICE2, GAPDH, NUFIP2, FN1, ZFHX3, GFPT1, TUBGCP5, RAI1, SH3D19, ANKRD27, PDE4B, ATXN2, NFE2L2, FANCI, RNPS1, IGF2BP3, ATAD2, MASTL, UACA, NOP58, RPN2, R3HDM1, MCU, CCAR1
